Prkaca KO mouse GSE2413 sample 938
Mus musculus, Enrichr library Gene Perturbations from GEO

Study: GSE2413
Set type: genes differentially expressed after knockdown, knockout, mutation or overexpression of the named gene
Resource: http://www.ncbi.nlm.nih.gov/geo/

Up-regulated or higher (285):
Msmo1, Rpia, Cops7a, Bet1, Carm1, Dtwd1, Rtkn, Parp16, Pde6d, Fdft1, Mvd, Adgre5, Aldh1b1, Mia2, Mat2a, Slc7a3, Mthfd2, Hgh1, Bms1, Zfpm1, Eef1e1, Klhl5, Clic4, Hspa4l, Mtss1,
Stra6, Lss, Eid1, Trp53i13, Bcl11b, Smim26, Snhg16, Tm7sf3, Nt5c3, Ampd2, Abcb6, Pycr1, Wnt5b, Xpc, Chac1, E2f6, Ppid, Nup37, Myc, Tprkb, Xlr3b, Fabp4, Slc1a4, Tdp1, Lipt1,
Fkbp5, Nlrx1, Recql, Hdac7, Mcrip2, Akr1b8, Shmt2, Retsat, Dhcr7, Htra2, Tpst1, Wdr77, Gpt2, Rev1, Glipr1, Arrb2, Farsb, Lipt2, Klf16, Ccnq, Rpp40, Ptcra, Ccdc142, Icam2, Etfbkmt,
Scd1, Mef2b, Apobec1, Zbtb18, Pyroxd1, Cryzl1, Slc1a5, Dhrs7, Mettl13, Zc3h8, Ifrd1, Cyb5r1, Cacybp, Ccnb1ip1, Dtx1, Nrp1, Plekha1, Spats2, Mios, Mmachc, Cth, P2rx3, Nop2, Jade1, Mrps18b,
Prmt5, Timm10, Tmem230, Rgl3, Mettl6, Tfcp2, Gm9222, Zfp239, Adam19, Coa3, Sinhcaf, Reep6, Comt, Emp3, Hmga1b, L2hgdh, Slc6a9, Timcc, Pcgf1, Smyd5, Bid, Chdh, Ankrd46, Mst1, Cdca7,
Fkbp4, Atg9b, Ankrd28, Cyp2c23, Atf5, Rad1, Bex1, Higd1c, Cpsf4l, Il17ra, Immt, Sqle, Csk, Tnk2, Rhox5, Dcaf4, Timm8a1, Nars1, Slc33a1, Vma12, Ifi204, Igsf8, Noa1, Tbc1d10b, H2-T3,
3830403N18Rik, Keap1, Gne, Gars1, Trim2, Bcat1, Plxdc1, Scamp4, Qtrt1, Bcap29, Slc66a3, Klhl42, Cul1, Ifrd2, Bnip3, Usp39, Pck2, Tap2, Rrm2b, Psph, Aacs, Anxa1, Ifi202b, Bhlhe40, Copg2,
Phf10, Pole4, Fbxl14, Noct, Tfpi, Cadm1, Notch3, Ptcd3, Cbx6, Il10, Ppargc1b, Polr3g, Casp1, Plac8, Itfg2, Fbln2, Wdr12, Mndal, Xtbd1, Hpcal1, Ms4a6b, Rag1, Cd8b1, Cebpb, Lsm14b,
Tars1, Bcdin3d, Gpld1, Rag2, Ccnd3, Sbk1, Pprc1, Shprh, Klf10, Scarb1, Ferry3, Tsc22d1, 2700079J08Rik, Mogs, Utp25, Phtf2, H6pd, Cox6a2, Tbc1d24, Ifi211, Pdxp, Tsr1, Rhox4e, Acp5, Arl6ip5,
Srm, Nfkbia, Mrps35, Rrs1, Pradc1, Notch1, Slc25a37, Ccdc86, Foxn2, Tmem97, Inafm2, Rhox2a, Adgrg1, Atf1, Trib3, Mtrr, Syngr2, Rabggta, Tmem209, Atad3a, Sigmar1, Asns, Nr2c2ap, Gnb1l, Dido1,
Eif4ebp1, Cd2, Hycc1, Ddhd2, Map2k6, Rcc1, Rabl3, Tefm, Nupr1, Mt2, Inpp5d, Ppan, Rbm38, Trnt1, Snord47, Stambpl1, Uba3, Bag2, Stc2, Elovl1, Arpc5l, Utp18, Nrros, Ifi203, Tbx21,
Thy1, Gnl3, Igf2bp3, Psat1, Ctsl, St6galnac4, Smim10l1, Glrp1, Jagn1, Oaf

Down-regulated or lower (315):
Tpm4 2810459M11Rik Bzw2 Il12rb2 Mapre2 Rasa3 Lamp2 Ramp3 Prkar1a Itpkb Dnajc12 Abcb1a Trim17 H2az2 Igtp H2bc27 Vps37b Gadd45a Tinf2 Gata3 Trp53inp2 Saraf Adam9 Edem1 Ppp1r10
Ptpro Id2 Crip1 Prkcq Tubb2a Peli1 E430024C06RIK Casp8 St7 Arpc3 Tra2a Fbxo9 Syt13 Sell Atp8a2 Map2k3 Impa2 Stat3 Rgs2 Tnfrsf18 Rab11a Isy1 Rps6ka1 Ptpn22 Cerk
Dedd2 Pdlim2 Ifnar1 C4bp Zbed4 Glrx Gzma Plekha2 Dppa4 Hcls1 Selenok Ifng Nabp1 Zmynd8 Crem Per1 Celf2 Ctla4 Tceal9 Tubb2b Cdk2 Itk Ccpg1 Ablim1 Pigf
Tob2 Stk17b Cd28 Gramd2b Irgm1 Rhebl1 Ptp4a1 Csrp1 Brd2 Arid5a Actn2 Tceal1 Rsbn1 Kdm2b Natd1 Btg1 Wif1 Zfp53 Slc35d1 Nop53 Myb Hexim1 Rybp Ccr9 Hbp1
Ndrg1 Ctla2b Abcb1b Por Pld3 Irf1 Olig3 Trat1 Rbm15 Emc3 Midn Tpst2 Acer2 Gm13363 Selplg Zfp36 Shisa5 Mcub Epb41 Sgtb Sox4 Zap70 Lpxn Ythdc1 Pdcd4
Ptk2b Dynlt5 Gmfg Slamf1 Pnrc1 Tecpr1 Ppm1d Rgcc Scel Gsk3b Chd7 Fbln1 Ccng2 Mrtfa Ist1 Cacna1c Pmepa1 Esco1 Arl4c H1f2 Tgtp1 Hif1a Tnfaip8 Slc2a3 Ubald2
Emd Txk Cd24a B4galt1 Serinc1 Foxo1 Lims2 Txndc16 Helz2 Top1 Map3k1 Maged1 Pitpnm1 AIM1 Jak2 Trim11 Hes1 Ets1 Rbms2 Ifit2 AI837181 St3gal1 Ap1ar Cd53 Gm9706
Ube2b Ubn1 Ago2 Lmna A630072M18Rik Marcksl1 H2ax Junb Hinfp Sla2 Sqstm1 Hivep1 Zfand2a Nup98 Nfil3 Sgip1 Isca1 Dusp1 Ncoa3 Marchf7 Cltc Wdr90 Rnf145 Nin Hdlbp
Cnot6l Impact Bnip3l Tax1bp3 Oasl1 Tubb2a-ps2 Eeig1 Gzmb Plin2 Snx18 Dipk2a Cirsr Irgm2 Fyb1 Chmp1b Dync1i2 Jdp2 Srsf5 Evi2a Zfp64 Syvn1 3930401B19Rik Samsn1 Ifit1 Stat1
Dppa2 Irf8 Btg2 Nr3c1 Ccr7 Ubiad1 Sidt2 Mtch1 Endou Bard1 Clk1 Srgn Trafd1 Dusp10 Fos Bcl2l11 Taf13 Ifngr2 Slc37a3 Ceacam1 Gpcpd1 Mknk2 Frat2 Gpsm1 Pcmtd2
1200015M12Rik Sgk1 Neat1 Oat Abcb9 Man1a Tox4 Ifngr1 Rhog Lipg Ier2 Wsb1 Dgka Ccm2l St8sia1 Stat5b Ppp1r15a Nr4a1 St8sia4 Hdgfl3 Lgals7 Slc25a36 Wdtc1 Dhx38 Tnrc6b
Fam107b Maff Yaf2 Eps8 Ip6k1 Stx5a Plekhg2 H2ac25 Hdhd3 Tex2 Slain1 Hacd2 Mcts2 Ppm1m Sec14l1 Med14 Dnaja1 Actr1b Rhoh Esyt1 Lgals9 Carhsp1 Batf H2bc4 Spsb4
Morf4l2 Pnpla8 Atl2 GM19420 Ctla2a 2700099C18Rik Ctse Eif2ak3 Amot Nsun4 Vps33b Isg15 Aim2 Paip2 Sh2d2a
